Set: MK-8353_MIA PaCa-2
Species: Homo sapiens
Database: Harmonizome dataset Tahoe Therapeutics Tahoe 100M Perturbation Atlas
Description: MK-8353 perturbation in MIA PaCa-2 cell line (Tahoe Therapeutics)
Set type: drug perturbation
Association: gene-drug perturbation associations by differential expression of gene following drug perturbation
Measurement: gene expression by RNA-seq

Increased expression (100):
- HSP90B1 (heat shock protein 90 beta family member 1)
- ERRFI1 (ERBB receptor feedback inhibitor 1)
- TXNRD1 (thioredoxin reductase 1)
- GAPDH (glyceraldehyde-3-phosphate dehydrogenase)
- HSPA5 (heat shock protein family A (Hsp70) member 5)
- EZR (ezrin)
- AHNAK (AHNAK nucleoprotein)
- HSP90AB1 (heat shock protein 90 alpha family class B member 1)
- P4HB (prolyl 4-hydroxylase subunit beta)
- CANX (calnexin)
- NPM1 (nucleophosmin 1)
- EREG (epiregulin)
- TXNIP (thioredoxin interacting protein)
- HSP90AA1 (heat shock protein 90 alpha family class A member 1)
- BIRC3 (baculoviral IAP repeat containing 3)
- HSPA9 (heat shock protein family A (Hsp70) member 9)
- EMP1 (epithelial membrane protein 1)
- SPAG9 (sperm associated antigen 9)
- PABPC1 (poly(A) binding protein cytoplasmic 1)
- GARS1 (glycyl-tRNA synthetase 1)
- GOLGB1 (golgin B1)
- PDIA3 (protein disulfide isomerase family A member 3)
- JMJD1C (jumonji domain containing 1C)
- PDIA6 (protein disulfide isomerase family A member 6)
- UAP1 (UDP-N-acetylglucosamine pyrophosphorylase 1)
- MAP1LC3B (microtubule associated protein 1 light chain 3 beta)
- MYOF (myoferlin)
- JUN (Jun proto-oncogene, AP-1 transcription factor subunit)
- CXCL8 (C-X-C motif chemokine ligand 8)
- TTC3 (tetratricopeptide repeat domain 3)
- BNIP3L (BCL2 interacting protein 3 like)
- P4HA1 (prolyl 4-hydroxylase subunit alpha 1)
- CALR (calreticulin)
- EEF1A1 (eukaryotic translation elongation factor 1 alpha 1)
- SEC24A (SEC24 homolog A, COPII component)
- RAI1 (retinoic acid induced 1)
- PDIA4 (protein disulfide isomerase family A member 4)
- KMT2E (lysine methyltransferase 2E (inactive))
- IGF2BP2 (insulin like growth factor 2 mRNA binding protein 2)
- ERO1A (endoplasmic reticulum oxidoreductase 1 alpha)
- ENO1 (enolase 1)
- HDLBP (high density lipoprotein binding protein)
- ASAP1 (ArfGAP with SH3 domain, ankyrin repeat and PH domain 1)
- GPRC5A (G protein-coupled receptor class C group 5 member A)
- MORF4L2 (mortality factor 4 like 2)
- KLF6 (KLF transcription factor 6)
- TPM3 (tropomyosin 3)
- APLP2 (amyloid beta precursor like protein 2)
- PPP1R15A (protein phosphatase 1 regulatory subunit 15A)
- SRRM2 (serine/arginine repetitive matrix 2)
- SMURF2 (SMAD specific E3 ubiquitin protein ligase 2)
- ARIH1 (ariadne RBR E3 ubiquitin protein ligase 1)
- EGLN1 (egl-9 family hypoxia inducible factor 1)
- IARS1 (isoleucyl-tRNA synthetase 1)
- CSNK1A1 (casein kinase 1 alpha 1)
- KPNA4 (karyopherin subunit alpha 4)
- ESYT2 (extended synaptotagmin 2)
- SQSTM1 (sequestosome 1)
- RPS2 (ribosomal protein S2)
- PJA2 (praja ring finger ubiquitin ligase 2)
- OSBPL8 (oxysterol binding protein like 8)
- ADAM17 (ADAM metallopeptidase domain 17)
- SEC23A (SEC23 homolog A, COPII component)
- GCLM (glutamate-cysteine ligase modifier subunit)
- SUCO (SUN domain containing ossification factor)
- SAMD4A (sterile alpha motif domain containing 4A)
- RPL17-C18orf32 (RPL17-C18orf32 readthrough)
- PRKDC (protein kinase, DNA-activated, catalytic subunit)
- MBNL2 (muscleblind like splicing regulator 2)
- TNFRSF10B (TNF receptor superfamily member 10b)
- MINDY2 (MINDY lysine 48 deubiquitinase 2)
- EPRS1 (glutamyl-prolyl-tRNA synthetase 1)
- SLC38A1 (solute carrier family 38 member 1)
- CALU (calumenin)
- COPA (coat protein complex I subunit alpha)
- FOSB (FosB proto-oncogene, AP-1 transcription factor subunit)
- LMAN1 (lectin, mannose binding 1)
- DST (dystonin)
- ZFAND3 (zinc finger AN1-type containing 3)
- SLC38A2 (solute carrier family 38 member 2)
- RPL4 (ribosomal protein L4)
- SPIRE1 (spire type actin nucleation factor 1)
- RPS6KA3 (ribosomal protein S6 kinase A3)
- ARRDC3 (arrestin domain containing 3)
- DDIT4 (DNA damage inducible transcript 4)
- MT1E (metallothionein 1E)
- GOLGA4 (golgin A4)
- SEC31A (SEC31 homolog A, COPII component)
- TOP1 (DNA topoisomerase I)
- RAB1A (RAB1A, member RAS oncogene family)
- SLCO1B3 (solute carrier organic anion transporter family member 1B3)
- ATP2B4 (ATPase plasma membrane Ca2+ transporting 4)
- SETX (senataxin)
- FOS (Fos proto-oncogene, AP-1 transcription factor subunit)
- SVIL (supervillin)
- KIF5B (kinesin family member 5B)
- YWHAZ (tyrosine 3-monooxygenase/tryptophan 5-monooxygenase activation protein zeta)
- RPS8 (ribosomal protein S8)
- PHLDA1 (pleckstrin homology like domain family A member 1)
- ATF3 (activating transcription factor 3)

Decreased expression (100):
TP63 IMMP2L SEMA3A RASSF8 IL1RAPL1 PSD3 CADM2 TMSB10 HLA-B EHBP1 RAD51B RPL35A MT2A TNS3 SRGAP1 CD44 COL5A2 NFAT5 DPYD EXOC4 TSC22D1 PTK2 TPT1 SEMA3C PTMA
DNER DPH6 EFNA5 ZDHHC14 RPL37A CSMD3 RNF213 SERPINA3 GNGT1 RUNX1 RPL26 TTC28 RPS12 TGM2 PRELID2 HLA-A CFAP299 AGAP1 EPHA4 TPRG1 PODXL PDE10A SDK1 BABAM2 RIGI
IFI6 NEK10 ZMYND8 CMIP TIMP2 RPS19 CMSS1 WDR27 RPL9 HPCAL1 LOXL2 POTEF HSPG2 RAB27B TM4SF1 RPL31 LMNTD1 RPS10 PNISR HMGA1 MT1X PLSCR1 CCDC91 NT5E BRINP3
FTL PMP22 BCAR3 DNAH14 BCKDHB ATRX DLG1 BRWD1 RPS3 UBE2E3 LPP RPS29 RFC3 FLNB ARB2A GBE1 SERPINE1 FOXN3 RPS13 TANGO6 RPL36 FMNL2 MICAL3 LUC7L3 DOCK11
